Organism: Rattus norvegicus
Source: Enrichr library DrugMatrix
Set type: genes differentially expressed in rat or human cells and tissues after a compound
Resource: https://ntp.niehs.nih.gov/drugmatrix/

Up-regulated or higher (319):
Clu, Perp, Hexa, Immt, Ssr2, Ndufv2, Stmn1, Mrps31, Atp5f1d, Rnase4, Rps19, Pdlim1, Adh4, Rab11a, Mtus1, Selenow, Btf3, Plrg1, C3, Gpnmb, Akr1a1, Plpp3, Fabp2, Rps3a, Ptpn21,
Ddx27, Rab5if, Ppcs, Etf1, Rpl10a, Hsbp1, Rps15, Clta, Tpt1, Adh1c, Kdelr2, Atp5mf, Tmed9, Dctpp1, Sptbn1, Fem1b, Wdr12, Sorbs1, RGD1563521, Psma6, Ltap1, Vdac3, Glod5, Rpl10, Hnrnpm,
Trappc13, Psmb10, Mat1a, Katnbl1, Akr1c14, Ddx1, Hadhb, Myadm, Cyp2c22, Tgoln2, Pnpla2, Rps10, Nsa2, Rpl29, Tns1, Fmo5, Cldn3, Tmem41a, Rpl21, Sdhb, Npm1, Popdc2, Hnrnpk, Cox5a, Slc22a1,
Hspa8, Hmga2, Psmb3, P4hb, Eef1g, Decr1, Glrx3, Ugt2b15, Apoa1, Atp5f1c, Psma2, Dstn, Uqcrh, Cdkn1a, Reep6, Smad5, Fgf9, Lgals3, Dohh, Ptgr1, Fkbp1a, Etfb, Mif, Plaat3, Ran,
Cltc, Cd74, Rpl35a, Pcbp1, Coq3, Mrpl15, Eif3h, Rpl39, Gstt3, Dnpep, Suclg1, Vps29, Jade1, Mrps7, Ldha, Rcl1, Rhoc, Lyplal1, Emc3, Hdip1, Abcc2, Afg3l2, Ndufs2, Sert1, Timm17a,
Ebpl, Plpp2, Eci3, Rps6, Phlda3, Dpys, Hp, Tacr1, Tyrobp, Rpl12, C1qbp, Cstb, Acta2, Nudt4, Rpsa, Pgam1, Cnot10, Arf4, Slc25a3, Atp5pb, Nlgn2, Eif4a1, Psmb7, Mgst1, Psmd2,
Hprt1, Dazap1, Prdx2, Slpi, Dpp4, Calm2, Nedd8, Eif3g, Prelid1, Rad23b, Psme1, Tceal9, Mfge8, Chpt1, RGD1561181, Txn1, Bex3, Pbld1, Tprg1l, Psma4, Timm10, Atp5f1a, Gstm1, Gsta3, Rpl32, Mgat1,
Mrps5, Dsp, Rpl23, Kcna2, Nsun2, Copb2, Gsta2, Jagn1, Atp5mc2, Mrps30, Mpst, Ndufs6, Gars1, Ccng1, Cfl1, Slc38a4, Selenof, Cd63, Pecr, Acaa2, Timm23, Prdx1, Itpa, Fh, Bsg,
Scn4a, Cnn3, Atp5po, Eif2s1, Sdcbp, Bzw1, Rps5, Orm1, Rack1, Taldo1, Adora3, Rnaset2, Stradb, Herpud1, Ephx1, Nipsnap3a, Rps20, Mmp2, Hspe1, Atp5mc1, Psmb4, Uqcrc2, Cyp7a1, Mtss1, Acaa1b,
Tfrc, Pts, Ak2, Psmc4, Fkbp11, Pgrmc1, C1qb, Gclm, Retreg1, Esd, Park7, Mrps35, Cdv3l1, Fgb, Ndufa5, Yipf5, Ybx1, Comtd1, Rps8, Fabp1, Nme1, Rps17, Pxmp4, Cd276, Rps7-ps20,
Comt, RGD1564906, Vps51, Ghdc, Lrpprc, Rps11, Tm4sf4, Son, Mgmt, Rbbp7, Cox7b, Slc40a1, Hnrnpf, Cycs, Naxd, Vmp1, Akr7a3, Snx2, Pabir1, Stat3, Ndufa3, Gdf15, Mdh2, Sds, Mrpl17,
Foxa3, C4bpb, Dnajc3, Vdac2, Ipo7, Plin3, RT1-Da, Nme2, Banf1, Rexo2, Kmt2b, Mrps28, Fth1, Slc22a7, Hsd17b2, Myh9, Mrps12, UGT1A6, Nptxr, Nqo1, Kdelr1, Tmed2, Sec31a, Prkar1a, Wdr83os,
Vps36, Cltrn, Slc39a4, Sars1, Gstp1, Pfdn1, Smim7, Inhbe, Hmgn1, Snrpel1, Eef1b2, Nedd4l, Tmem14c, Stard10, Slc2a2, Atp1b1, Bri3, Atp5mc3

Down-regulated or lower (281):
Aadac, Abca8a, Abcb11, Abcb6, Abcc6, Abhd14b, Acad8, Acadl, Acadvl, Acat1, Acly, Acp2, Acsl1, Adi1, Adipor2, Adra2b, Adtrp, Agpat2, Agxt2, Ahcy, Alas2, Amacr, Anapc11, Ang, Apcs,
Apoa2, Apoa5, Apoc1, Apoe, Arap1, Arhgef19, Asgr1, Asgr2, Tat, Atp6ap2, Avpr1a, Azgp1, Baat, Bkgd, Bmal1, Bola1, Btbd1, C13h1orf115, C9, Ca3, Carhsp1, Cavin3, Cbs, Ccdc47, Ccl6,
Cd14, Cd302, Cdc50a, Cdip1, Cdo1, Cela1, Ces1c, Cfi, Cib2, Cideb, Cisd1, Clp1, Clpx, Cmbl, Col18a1, Copa, Cops9, Cp, Cpb2, Cpq, Crem, Crot, Csad, Cxcl12, Cyb5a,
Cyp1a2, Cyp2a2, Cyp2c11, Cyp2c6, Cyp2e1, Cyp2f4, Cyp3a18, Cyp3a23-3a1, Cyp4f6, Dab2ip, Dcxr, Ddc, Depp1, Dgat2, Dhtkd1, Dlc1, Dnase1l3, Dpyd, Ebp, Echdc1, Echdc2, Echs1, Egfr, Egln1, Ei24,
Eif5, Enpep, Erp29, Ethe1, F10, Fabp7, Fahd2a, Fasn, Fbxo9, Fbxw5, Fcgrt, Fcna, Fetub, Ftcd, G0s2, G6pc1, Gbe1, Gckr, Gjb1, Gk, Glyatl2, Gnb1, Gnmt, Gucy1b2, Gys2,
H1f0, Haao, Hacl1, Hadh, Hal, Hao2, Helz2, Hrg, Hsd17b6, HSD3B, Hspa5, Htra1, Icam1, Igfbp3, Il1rap, Inmt, Insig2, Isca2, Itih3, Itih4, Ivd, Kat2b, Khk, Klkb1, Kmo,
Kynu, Lamp2, Lamtor2, Lcat, Lipc, Lmbrd1, LOC120101643, LOC685548, Lrp1, Lyve1, Macrod1, Map2k5, Marchf6, Mcee, Mgat4b, Msmo1, Msrb1, Mst1, Mtch2, Nit2, Nr1h3, Nr1h4, Nr3c1, Nrbp2, Nrep,
Nsdhl, Nupr1, Oaf, Osgin1, Otc, Pah, Papss2, Pccb, Pck1, Pdia3, Pdia4, Pdia5, Pemt, Pgap6, Pigr, Pitpnb, Pklr, Plekhb1, Pmpca, Pmvk, Pnrc1, Pon1, Ppp1r3c, Proc, Prodh1,
Prodh2, Prph, Psmg1, Pttg1ip, Pxmp2, Pyroxd2, Qprt, Rab29, Rab38, Rarres2, Rbm8a, Rbp1, Rdh11, Rdh7, Retsat, RGD1565157, RGD1565889, Rida, Rnf8, Rnls, Rpl6, Sar1b, Sc5d, Scp2, Sdf2l1,
Sdf4, Selenop, Serbp1, Serp1, Serpina11, Serpina3c, Serpina3m, Serpind1, Serping1, Slc10a1, Slc19a2, Slc25a25, Slc39a8, Slc46a1, Slc66a2, Slc6a13, Slco1a1, Slco2b1, Snw1, Snx24, Sod1, Sod2, Sparc, Spp2, Srd5a1,
Srsf5, St3gal6, Stac3, Sub1, SULT1C1, Sult1e1, Sult2a1, Sumo3, Tmbim6, Tmed7, Tmem176a, Tmem205, Tmem256, Tmem53, Tmpo, Tmt1a, Tor1a, Tsc22d1, Tsku, Tst, Ugdh, Upb1, Urah, Use1, Uso1,
Vegfa, Vkorc1, Vtn, Yipf1, Zfp36l1, Znrf1

Gene set: Stavudine-1400 mg/kg in Water-Rat-Liver-3d
